Organism: Homo sapiens
Source: Enrichr library HDSigDB Human 2021
Set type: gene signatures collected for Huntington's disease research
Resource: https://www.hdinhd.org/

Genes (54):
- AGBL4 (AGBL carboxypeptidase 4)
- AMY1A (amylase alpha 1A)
- AMY1B (amylase alpha 1B)
- AMY1C (amylase alpha 1C)
- AMY2A (amylase alpha 2A)
- AMY2B (amylase alpha 2B)
- ASTN2 (astrotactin 2)
- CABCOCO1 (ciliary associated calcium binding coiled-coil 1)
- CCL25 (C-C motif chemokine ligand 25)
- CCNI (cyclin I)
- CCNO (cyclin O)
- CDK16 (cyclin dependent kinase 16)
- CIART (circadian associated repressor of transcription)
- CRY1 (cryptochrome circadian regulator 1)
- DBP (D-box binding PAR bZIP transcription factor)
- DSTN (destrin, actin depolymerizing factor)
- DTNA (dystrobrevin alpha)
- ERLEC1 (endoplasmic reticulum lectin 1)
- HMMR (hyaluronan mediated motility receptor)
- HOXA1 (homeobox A1)
- HOXD9 (homeobox D9)
- KCNA4 (potassium voltage-gated channel subfamily A member 4)
- KLHL7 (kelch like family member 7)
- MANBA (mannosidase beta)
- NCKAP1 (NCK associated protein 1)
- NREP (neuronal regeneration related protein)
- OAS3 (2'-5'-oligoadenylate synthetase 3)
- OPN3 (opsin 3)
- PCP2 (Purkinje cell protein 2)
- PDZK1IP1 (PDZK1 interacting protein 1)
- PPEF1 (protein phosphatase with EF-hand domain 1)
- PPP2R1B (protein phosphatase 2 scaffold subunit Abeta)
- PREPL (prolyl endopeptidase like)
- PRKG2 (protein kinase cGMP-dependent 2)
- REC8 (REC8 meiotic cohesin complex component)
- RMC1 (regulator of MON1-CCZ1)
- RPL34 (ribosomal protein L34)
- RPS3A (ribosomal protein S3A)
- RXFP1 (relaxin family peptide receptor 1)
- SCN4B (sodium voltage-gated channel beta subunit 4)
- SEC61A2 (SEC61 translocon subunit alpha 2)
- SEMA3A (semaphorin 3A)
- SFRP2 (secreted frizzled related protein 2)
- SLC3A1 (solute carrier family 3 member 1)
- SLC46A3 (solute carrier family 46 member 3)
- SPRR1A (small proline rich protein 1A)
- SPRR1B (small proline rich protein 1B)
- STAB2 (stabilin 2)
- UCHL5 (ubiquitin C-terminal hydrolase L5)
- VWC2 (von Willebrand factor C domain containing 2)
- ZDHHC24 (zDHHC palmitoyltransferase 24)
- ZNF189 (zinc finger protein 189)
- ZNF354A (zinc finger protein 354A)
- ZNF354B (zinc finger protein 354B)

Gene set: Genes Up-Regulated In Expression In The Heart Of Mbnl1 KO Myotonic Dystrophy Mice GSE39911
Study: GSE39911
